Organism: Homo sapiens
Source: Enrichr library LINCS L1000 Chem Pert
Set type: genes differentially expressed after treatment with a drug or compound
Resource: https://clue.io/

Up-regulated or higher (38):
- DHRS12 (dehydrogenase/reductase 12)
- CHRNG (cholinergic receptor nicotinic gamma subunit)
- ZSWIM1 (zinc finger SWIM-type containing 1)
- AAK1 (AP2 associated kinase 1)
- H2AC11 (H2A clustered histone 11)
- C6orf62 (chromosome 6 open reading frame 62)
- ZWINT (ZW10 interacting kinetochore protein)
- XPO7 (exportin 7)
- GATA4 (GATA binding protein 4)
- ABCC8 (ATP binding cassette subfamily C member 8)
- ACKR4 (atypical chemokine receptor 4)
- B3GALT1 (beta-1,3-galactosyltransferase 1)
- BNC2 (basonuclin zinc finger protein 2)
- CDC42BPA (CDC42 binding protein kinase alpha)
- EIF4B (eukaryotic translation initiation factor 4B)
- ANO2 (anoctamin 2)
- CCR3 (C-C motif chemokine receptor 3)
- CDKN1A (cyclin dependent kinase inhibitor 1A)
- ZXDB (zinc finger X-linked duplicated B)
- ASRGL1 (asparaginase and isoaspartyl peptidase 1)
- ANKRD36BP2 (ankyrin repeat domain 36B pseudogene 2)
- NPAS2 (neuronal PAS domain protein 2)
- NPRL3 (NPR3 like, GATOR1 complex subunit)
- ANO1 (anoctamin 1)
- DNTTIP2 (deoxynucleotidyltransferase terminal interacting protein 2)
- FUCA1 (alpha-L-fucosidase 1)
- CEACAM5 (CEA cell adhesion molecule 5)
- ZWILCH (zwilch kinetochore protein)
- CCL19 (C-C motif chemokine ligand 19)
- TAF6 (TATA-box binding protein associated factor 6)
- ATP6V0C (ATPase H+ transporting V0 subunit c)
- IFNA2 (interferon alpha 2)
- CRB1 (crumbs cell polarity complex component 1)
- ATP6V0E1 (ATPase H+ transporting V0 subunit e1)
- CCNC (cyclin C)
- OPLAH (5-oxoprolinase, ATP-hydrolysing)
- PTK2B (protein tyrosine kinase 2 beta)
- APOA1 (apolipoprotein A1)

Down-regulated or lower (29):
- ARRB2 (arrestin beta 2)
- ATXN2L (ataxin 2 like)
- BEX4 (brain expressed X-linked 4)
- CETN1 (centrin 1)
- CHKB (choline kinase beta)
- CLN8 (CLN8 transmembrane ER and ERGIC protein)
- CYP2C9 (cytochrome P450 family 2 subfamily C member 9)
- ELL2 (elongation factor for RNA polymerase II 2)
- ERBIN (erbb2 interacting protein)
- ERVMER34-1 (endogenous retrovirus group MER34 member 1, envelope)
- GSTM1 (glutathione S-transferase mu 1)
- IFT74 (intraflagellar transport 74)
- KLK13 (kallikrein related peptidase 13)
- LMO4 (LIM domain only 4)
- MAMLD1 (mastermind like domain containing 1)
- NOP14-AS1 (NOP14 antisense RNA 1)
- NTRK2 (neurotrophic receptor tyrosine kinase 2)
- PKLR (pyruvate kinase L/R)
- PPFIBP2 (PPFIB scaffold protein 2)
- PPIA (peptidylprolyl isomerase A)
- RGS5 (regulator of G protein signaling 5)
- TBPL1 (TATA-box binding protein like 1)
- TFDP1 (transcription factor Dp-1)
- WNT7A (Wnt family member 7A)
- WSB2 (WD repeat and SOCS box containing 2)
- YIPF1 (Yip1 domain family member 1)
- ZSCAN12 (zinc finger and SCAN domain containing 12)
- ZYX (zyxin)
- ZZEF1 (zinc finger ZZ-type and EF-hand domain containing 1)

Gene set: CPC015 A375 6H-lobendazole-10.0
